BRD-K77286328_R3904_PHH_24.0_h_10.0_um
Homo sapiens, Harmonizome dataset LINCS L1000 CMAP Signatures of Differentially Expressed Genes for Small Molecules

Set type: small molecule perturbation
Association: gene-small molecule associations by differential expression of gene following small molecule perturbation
Measurement: gene expression by L1000 assay

Increased expression (23):
TSC22D3, H3-3B, CTBP2, IGHD, GLUL, HBB, MFAP2, PBX3, SLC2A5, ESR1, TUBB2B, TCF7L1, HSPA13, IFITM1, 1060P11.3, MAOA, DPYSL3, ALDH6A1, ACKR3, CHAC1, PCK1, OSR2, PXDN

Decreased expression (66):
- ABCC3 (ATP binding cassette subfamily C member 3)
- AKR1B1 (aldo-keto reductase family 1 member B)
- ALCAM (activated leukocyte cell adhesion molecule)
- ALDH1A1 (aldehyde dehydrogenase 1 family member A1)
- ANO1 (anoctamin 1)
- BAZ1A (bromodomain adjacent to zinc finger domain 1A)
- BIRC3 (baculoviral IAP repeat containing 3)
- CAPN3 (calpain 3)
- CCNA2 (cyclin A2)
- CCND1 (cyclin D1)
- CD52 (CD52 molecule)
- CEACAM5 (CEA cell adhesion molecule 5)
- CES1 (carboxylesterase 1)
- CFI (complement factor I)
- COCH (cochlin)
- CRYZ (crystallin zeta)
- CST7 (cystatin F)
- CTSC (cathepsin C)
- CXCL13 (C-X-C motif chemokine ligand 13)
- DLK1 (delta like non-canonical Notch ligand 1)
- EIF2S3 (eukaryotic translation initiation factor 2 subunit gamma)
- EZH2 (enhancer of zeste 2 polycomb repressive complex 2 subunit)
- FBN1 (fibrillin 1)
- FGFR4 (fibroblast growth factor receptor 4)
- GOLGA8A (golgin A8 family member A)
- GPI (glucose-6-phosphate isomerase)
- GPX2 (glutathione peroxidase 2)
- GSAP (gamma-secretase activating protein)
- HNMT (histamine N-methyltransferase)
- HNRNPL (heterogeneous nuclear ribonucleoprotein L)
- HSPB1 (heat shock protein family B (small) member 1)
- KLK6 (kallikrein related peptidase 6)
- KRT14 (keratin 14)
- KRT17 (keratin 17)
- KRT6A (keratin 6A)
- LEF1 (lymphoid enhancer binding factor 1)
- LGALS3BP (galectin 3 binding protein)
- LGR5 (leucine rich repeat containing G protein-coupled receptor 5)
- LTF (lactotransferrin)
- MDK (midkine)
- MNDA (myeloid cell nuclear differentiation antigen)
- MSMB (microseminoprotein beta)
- MYCBP (MYC binding protein)
- MYRF (myelin regulatory factor)
- NPY1R (neuropeptide Y receptor Y1)
- NTS (neurotensin)
- PHLDA2 (pleckstrin homology like domain family A member 2)
- PKP1 (plakophilin 1)
- PRAME (PRAME nuclear receptor transcriptional regulator)
- PRPS2 (phosphoribosyl pyrophosphate synthetase 2)
- PRSS23 (serine protease 23)
- PSMB8 (proteasome 20S subunit beta 8)
- RPS11 (ribosomal protein S11)
- S100A7 (S100 calcium binding protein A7)
- SERPINA1 (serpin family A member 1)
- SLC16A4 (solute carrier family 16 member 4)
- SLPI (secretory leukocyte peptidase inhibitor)
- SPRR3 (small proline rich protein 3)
- TCN1 (transcobalamin 1)
- TGFBI (transforming growth factor beta induced)
- TGM2 (transglutaminase 2)
- TM4SF1 (transmembrane 4 L six family member 1)
- TMEM47 (transmembrane protein 47)
- TOX3 (TOX high mobility group box family member 3)
- TRIM29 (tripartite motif containing 29)
- TRIM38 (tripartite motif containing 38)
